Organism: Homo sapiens
Source: Harmonizome dataset Carcinogenome Chemical Perturbation Carcinogenicity Signatures
Set type: small molecule perturbation
Association: gene-small molecule perturbation associations by differential expression of gene following small molecule perturbation
Measurement: gene expression by L1000 assay

Increased expression (50):
ANO1, BACE2, AMDHD2, ADGRE5, ABCC5, STK10, CIAO3, E2F2, EPHA3, HERC6, INPP4B, EGF, FZD7, SSBP2, SNAP25, GATA3, VGLL4, HSPA1A, MAP7, TBP, H2BC12, ZNF589, CHN1, ZDHHC14, NRTN,
YTHDF1, RRS1, LCN2, JADE2, TNFSF4, STAG3, HDAC1, NSDHL, DDX41, TRMT11, TRAF5, PSMB8, PSMG2, SPATA31C1, LILRA3, METTL25B, TERF2, APBB2, RERGL, CLK3, TSPAN2, PPP4R3B, CLCN7, ABCB1, NUP62CL

Decreased expression (38):
- SLC7A5 (solute carrier family 7 member 5)
- NRIP1 (nuclear receptor interacting protein 1)
- ZNF586 (zinc finger protein 586)
- NT5DC2 (5'-nucleotidase domain containing 2)
- CCNB2 (cyclin B2)
- VAT1 (vesicle amine transport 1)
- DNAJB6 (DnaJ heat shock protein family (Hsp40) member B6)
- RGS2 (regulator of G protein signaling 2)
- HMGCS1 (3-hydroxy-3-methylglutaryl-CoA synthase 1)
- HSPA8 (heat shock protein family A (Hsp70) member 8)
- MTA1 (metastasis associated 1)
- TENT4A (terminal nucleotidyltransferase 4A)
- CASP7 (caspase 7)
- TXNDC9 (thioredoxin domain containing 9)
- CCNB1 (cyclin B1)
- PWWP3A (PWWP domain containing 3A, DNA repair factor)
- TARS1 (threonyl-tRNA synthetase 1)
- NMRK1 (nicotinamide riboside kinase 1)
- LPCAT1 (lysophosphatidylcholine acyltransferase 1)
- CD1B (CD1b molecule)
- PRPF4 (pre-mRNA splicing tri-snRNP complex factor PRPF4)
- SPECC1L (sperm antigen with calponin homology and coiled-coil domains 1 like)
- GLOD4 (glyoxalase domain containing 4)
- ITGB1BP1 (integrin subunit beta 1 binding protein 1)
- CD1E (CD1e molecule)
- CNTLN (centlein)
- MEMO1 (mediator of cell motility 1)
- ZNF134 (zinc finger protein 134)
- RIC8B (RIC8 guanine nucleotide exchange factor B)
- SMURF2 (SMAD specific E3 ubiquitin protein ligase 2)
- KCNS3 (potassium voltage-gated channel modifier subfamily S member 3)
- RBM34 (RNA binding motif protein 34)
- JPT1 (Jupiter microtubule associated homolog 1)
- PCK2 (phosphoenolpyruvate carboxykinase 2, mitochondrial)
- SMC6 (structural maintenance of chromosomes 6)
- FIS1 (fission, mitochondrial 1)
- ARNT2 (aryl hydrocarbon receptor nuclear translocator 2)
- ZNF222 (zinc finger protein 222)

Gene set: CRCGN008_HEPG2_24H:M21
ampicillin 8.5 um perturbation at 24 h in HEPG2 (Carcinogenome)
